Gene list: HLA-DMA
Species: Homo sapiens
Database: Harmonizome dataset LINCS L1000 CMAP CRISPR Knockout Consensus Signatures
Description: major histocompatibility complex, class II, DM alpha. HLA-DMA belongs to the HLA class II alpha chain paralogues. This class II molecule is a heterodimer consisting of an alpha (DMA) and a beta chain (DMB), both anchored in the membrane. It is located in intracellular vesicles. DM plays a central role in the peptide loading of MHC class II molecules by helping to release the CLIP molecule from the peptide binding site. Class II molecules are expressed in antigen presenting cells (APC: B lymphocytes, dendritic cells, macrophages). The alpha chain is approximately 33-35 kDa and its gene contains 5 exons. Exon one encodes the leader peptide, exons 2 and 3 encode the two extracellular domains, exon 4 encodes the transmembrane domain and the cytoplasmic tail. [provided by RefSeq, Jul 2008] (NCBI Entrez Gene Database, 3108)
Link: https://ncbi.nlm.nih.gov/gene/3108
Set type: gene perturbation
Association: gene-gene associations by differential expression of gene A following perturbation of gene B
Measurement: gene expression by L1000 assay

Increased expression (250):
RGCC, ALDH1A1, SPARC, SPRED2, SERPINA3, FBXO11, TFF1, DAXX, CARMIL1, PTK2, S100P, KRT13, S100A7, TCN1, ROBO1, CSTA, TNC, CASP2, HEY1, CEACAM6, C3, EMP1, LGR5, TSPAN8, SPARCL1,
AKR1B10, SRC, CXCL8, ITGA6, S100A2, KRT5, FABP7, NRN1, PRAME, EIF5A, PDE4B, HAT1, DLK1, CEACAM5, DHRS3, GPX2, FXYD3, TCIM, MAL, RARRES1, STOM, ANXA1, COG7, MSMB, TRIM16,
SLC22A4, ATP1A1, NCK1, MSX1, C1S, FABP5, ALDH3A1, PI3, TFF3, DKK3, TMPRSS4, TUBB2A, CYP4B1, ACTA2, FMO5, ASAP2, COL15A1, CTNNB1, AK4, AKR1C2, LMO2, MREG, IRS2, SCD, MLF1,
B4GALT4, FXYD6, AKAP12, FAM171A1, EMP2, CD83, SPRR3, RBBP4, GRB7, LRP4, NTRK2, SAT1, PER2, CHN1, ISG20, SCGB1A1, SDC2, GRIA2, COPS7A, GPM6B, DEFB1, B3GNT2, WFDC2, BTG3, CES1,
ME2, TSPAN7, IGFBP2, TNFAIP3, AGTR1, CANX, ELOVL2, IFNGR1, PLLP, TBX3, SERPINA1, AGPS, LDLR, MYO1C, TRAM1, ASAP1, MANSC1, ATF3, HSPD1, GPRC5A, NAB1, MAP2K6, MCF2L, TNFSF10, PLAT,
SPON1, AKR1C1, FOLR1, TFDP1, SOX11, HLA-DQA1, PTCH1, NTS, MARCKS, TSPAN1, TARBP1, GPC3, SYBU, KYNU, ALDH1A2, SLC16A1, FGFR3, NLGN4X, RALB, CSPG5, SORBS1, PEG3, TOX3, EIF5, PTPRZ1,
NQO1, KRT6A, AGT, ARID4A, SYNGR3, LAMP3, TPM2, ASPH, AZIN1, DRC9, AREG, LITAF, PRNP, GYPC, EPCAM, HSBP1, TMEM100, MYO1B, ST6GAL1, LHFPL6, KRT81, SERPINF1, TRIM29, CFI, SLC5A6,
GALNT7, SFRP1, KLHL23, GNAQ, AOC1, EIF4B, BZW1, BCAT1, SYK, XRCC5, LCP1, ELF1, KRT15, LIMCH1, IL6ST, EDN3, PLEKHF2, DAZAP2, ALDH1A3, SPTBN1, BAALC, TM4SF1, EIF2S3, PSCA, ANG,
CSGALNACT1, ST3GAL5, HNRNPF, FABP4, SCNN1A, KCNN4, PHF11, SLPI, TMEM47, JAK1, F3, SLC1A1, RASSF2, PSMD3, MATR3, SLC12A2, CRIP1, UGT2B28, IL1RN, RBMX, ST14, CEMIP, PRMT1, PJA2, PGAP1,
S100A9, S100B, LRIG1, ABCG2, OPHN1, IFI44L, ADCY3, LAMB3, OLR1, PBK, TRIM14, LPAR6, OAS3, KIF5C, CD34, SERPINB5, ABLIM1, NPM1, NR4A3, MPO, LASP1, CD99, CAST, KLK6, EGR2

Decreased expression (248):
CHAC1, ATP6V1D, PLAAT3, CXCL9, SLC38A1, MICAL2, LDOC1, CITED2, HSPB1, TCTA, SIRT3, HOPX, CCL5, CHI3L1, DAPK1, MT1X, NOTCH2NLA, MBL2, QSOX1, SMURF2, HBD, EXOSC4, CCNA2, FBP1, RGS4,
NFATC3, CXCL10, STXBP2, TAX1BP3, BCL2L1, RTN2, RXRA, LSM5, TPSAB1, ASS1, C1QB, CREB1, BGN, TSPAN4, SLC4A2, TGFB1, NVL, PAEP, HS2ST1, CD163, SRGN, MLLT3, CLIC3, MT1G, NXN,
NKG7, MMP2, NOTCH2, NEAT1, PDHX, EFHD1, CXCL11, BSG, DNAJA3, LY6E, SUPV3L1, TNNT1, C1QA, AMOTL2, TIMM22, MT1H, PLXND1, ENC1, SAMSN1, PHACTR2, PLXNB2, CAPRIN2, DENND1B, TDO2, PNPLA6,
HGF, NEFM, RFTN1, POLR2L, CA12, RAB8A, GOLGA8H, CHST12, ZNF544, ANAPC2, TLK2, STK38, GNLY, MT1E, GZMA, CRYAB, AKAP10, PLD3, SKIC2, CCDC92, DEGS1, SERPING1, ZNF580, GATA6, PLIN2,
CD9, CCL8, COL9A2, LAT2, MLPH, GNA15, SLC7A5, KRAS, CCR2, RTL8A, KCTD14, GZMH, DDAH1, CDC20, CKM, BRD4, CRCT1, EML3, RTL8C, MAGEA3, PGGHG, EXT1, PLEKHM1, RANGAP1, CTBP2,
TXLNA, RBM34, SF3A2, HAPLN1, AAMDC, SOCS1, STAB1, DGCR8, TYMP, SMAD7, NID2, TMEM176B, EPS15, HMGN3, CTNND1, BAD, VTCN1, CD8A, WARS1, MAN2C1, PLEC, POLG2, BCHE, SDCBP, LAMP5,
FSTL1, PTK2B, AMIGO2, AEBP1, MICAL1, CRYBG3, GPAA1, CST1, DYNLL1, PPFIA1, SMYD3, ABCA7, WDR7, MGRN1, CDC34, YTHDF1, GZMB, ACAA2, MAGED1, ADGRF5, AP3D1, SPATA20, CCS, SST, GBA1LP,
PPP1R1A, NUMA1, TES, PIM1, TSPAN12, MEST, MYO1F, MZB1, CREB3L2, TRIM37, RPS4Y1, FZD2, ELF5, CTH, GALC, VEGFC, ANGPTL4, TPP1, ARHGAP29, APMAP, SLC6A8, BMP2, ECM1, IRF4, TRIM8,
VSIG4, CCL15, WASL, ALOX15B, ABCC10, GZMK, RRBP1, GNAO1, SIN3B, PCP4, CLDN3, ANKRD11, LMNB2, GULP1, SULT1C2, SPON2, UCP2, AIM2, GRINA, ATG2A, P3H2, CTSA, NCDN, ITGA8, CD14,
RNF115, ARHGDIB, IVD, SCN3A, SLC46A3, MED13, SLITRK5, PLA2G2A, CYB5R1, SOCS2, KRT1, TCIRG1, SLC25A22, INPPL1, KAT2B, ALAS2, MAPKBP1, RASA1, FN1, CD36, ADCY1, MAPK7, GSTM3
